# Ffar2 Cell-Derived Il-27 Exhaustion GSE142691 1

Organism: Mus musculus
Source: Enrichr library RNAseq Automatic GEO Signatures Mouse
Set type: genes differentially expressed between conditions of a GEO RNA-seq study

Up-regulated or higher (250):
Gm15495, Acvr1c, Tmem51, Rp1l1, Zdhhc23, Cry2, Atpaf1, Bicral, Rbck1, Mib2, Gm12366, Hck, Tmco6, Eif2ak4, Rhbdf2, Mcpt4, Morn4, Lct, St14, Tcaf1, Crkl, Zbtb9, Herpud1, Frmd7, Actn4,
Keap1, Gpaa1, Ska1, Cltrn, Dhx32, Npepl1, Hpf1, Irf6, Naf1, Ighg3, Dnajc30, Hand1, Adrm1, Gna13, Ccdc18, Ifnlr1, Cdc45, Rrp8, Ddx51, Garre1, Kdelr2, Slc25a32, Ddx54, Tmem42, Nfkbia,
Adamts8, Zfp397, Rab3b, Vcl, Arid3b, Itga5, Iglv1, Apol9a, Dennd4b, Nfyc, Vcan, Wac, H2-Q5, Fasn, Slc39a6, Plpbp, Sat2, Ampd2, Chpf2, Csrnp2, Klhdc8a, Ccdc88b, Mrc2, Tor3a, Gad1,
Tap1, Ninj1, Cfh, Fbxw11, Syap1, Pgk1-rs7, Hsph1, Cdca8, RP23-479K9.6, Snx33, Klhl4, Tcirg1, Disp1, Clpx, Phf7, Pip4k2c, Alg1, Nr1h2, Gm2606, Naip3, Csgalnact1, Slc4a3, Loxl4, L3mbtl1, Flywch1,
Plekhg5, Olfm1, Pgbd1, Kif9, Iigp1, Gins1, Rraga, Thsd1, Tubg2, Il4i1, Kat7, Coa6, H2-D1, Msto1, Aldh1a2, Sqstm1, Dctd, Gapvd1, Stk25, Zfp768, Flot1, Pcbp4, Ipo7, Pxdc1, Ampd3,
Afap1l1, Rbms3, Chmp2b, Lsr, Tmod1, H2-Ab1, BC017158, Ints1, Cd83, Sertad2, Gckr, Mcpt1, C2cd2l, Arrdc4, H2-T5, Fam185a, Rassf7, Ighv8-8, Dleu7, Pfn1, Tmem17, Pp2d1, Asnsd1, Gm12397, Golga2,
Mon1a, Arg1, Smndc1, Tmem214, AA414768, Atf3, Rnf17, Bmpr1a, Nop9, Lrrc19, Ide, Card14, Scube3, Pigq, H2-K2, Clptm1, A130051J06Rik, Nfkb2, Lpar1, Ficd, Inhba, Ighv2-9, Ippk, Map1s, Kbtbd7,
Retnla, Ppp1r15a, Pik3r5, Gcnt4, Atad5, Spart, Pigw, Ptch1, Med9, Pex39, Mmd, Ppp1r15b, Arhgap11a, Ighv9-3, Anapc2, Gpr84, Dlg5, Phf19, Fkbp1b, G2e3, Lrrc9, Gm3512, Cnpy3, Gadd45b, Gpr137b,
Ube2d2a, Mmp2, Rbm42, Tmem120b, Ugt3a2, Pip5kl1, Chst7, Akap17b, Plxnb2, Polr3d, Slc60a2b, Adgb, Lyve1, Leng8, Aacs, Card9, Pitpnm1, Efnb1, Supv3l1, Xlr5c, Col10a1, Llgl1, Atp5f1b, Rap1gap, Mst1,
Pf4, Cyp7b1, H2-K1, Pcdhb11, Smim19, Snd1, Slc1a3, Itih1, Borcs6, Elac2, Cenatac, Cep152, Rab3il1, Snx16, Kctd17, Slc25a15, Creg1, Pop5, Coro1c, Rnf40, Abi3bp, Abca7, Or11a2-ps1, Caskin2, Lhfpl2

Down-regulated or lower (250):
1700028J19Rik, 1700066M21Rik, 2900026A02Rik, 4921528I07Rik, 4930486L24Rik, 4933430I17Rik, 9430025C20Rik, Ackr4, Adcy9, Adipoq, AI854703, Alox5, Amph, Ano7, Anp32a, Apol7e, Armcx4, Asic1, Asic3, Atp9a, BC051628, Bex2, Bhlha15, Btbd8, Cacna1a,
Calm4, Cav1, Ccr8, Ccsap, Cd160, Cdyl, Chi3l1, Chml, Ckmt1, Cnot11, Cntf, Corin, Cpeb1, Ctsk, Cyb5r2, Cyp3a13, Cysltr2, Dennd6a, Dlg2, Dnaaf11, Dnaaf8, Dnase1, Dnhd1, Dnmt3l-ps1, Dnph1,
Dus4l, E230025N22Rik, Efcab5, Efcab8, Egfl8, Eomes, Epb41l4a, Etaa1, F8, Ffar2, Fpr1, Fpr2, Fsd2, Fst, Fut7, Gli3, Gm11460, Gm11914, Gm11935, Gm12036, Gm12507, Gm12937, Gm12978, Gm13535, Gm14125,
Gm14425, Gm14472, Gm15369, Gm15372, Gm17138, Gm18422, Gm19026, Gm19087, Gm19187, GM20425, Gm2531, Gm26587, Gm28053, Gm28155, Gm3076, Gm371, Gm3883, Gm4294, Gm4353, Gm7535, Gm7694, Gm8407, Gm8451, Gm9726, GM9818,
Gm9903, Gpd1, Gpx2, Grb7, Grep1, Grhl2, Grid2ip, Gzmb, Gzmk, H1f1, H2bc21, Hacd4, Hcar2, Hdhd3, Hspd1-ps3, Ica1l, Igflr1, Igha, Ighv1-19, Ighv1-23, Ighv1-26, Ighv1-78, Ighv1-9, Ighv9-1, Igkc,
Igkv1-110, Igkv1-99, Igkv14-111, Igkv16-104, Igkv19-93, Igkv5-39, Igkv8-27, Il1rl2, Impg1, Irgc, Itgae, Jchain, Jmy, Kat6a, Kcne3, Kcng3, Kifc1, Klc3, Krt20, Lama3, Lama5, Lif, Lipc, Lrrn3, Ly6i,
Lyplal1, Maoa, Map3k3, Masp2, Mbd3, Mcoln3, Mex3d, Mindy4, Mmp13, Mpeg1, Muc5ac, Myh7, Myo3b, Neo1, Nhsl2, Nim1k, Nmb, Nmur1, Nrip3, Nxpe2, Nynrin, Oas1c, Ogn, Oosp1, Otud3,
Pcdhga7, Pcdhga8, Pcnx2, Pcsk1, Pi16, Pipox, Pla2g3, Plcd1, Plcl1, Plpp6, Plxnb1, Podxl, Ppp1r9a, Prickle4, Prss12, Psd3, Pyroxd2, Ralgds, Rassf6, Rbm44, Rbpj-ps3, Rgs9bp, Rhox4a, Rnf150, RP23-328F3.4,
Rpl14-ps1, Rpl15-ps4, Rpl21-ps8, Rps11-ps2, S100b, Scart1, Sec14l2, Serpina3n, Serpinf1, Sgca, Sla2, Slc12a2, Slc45a3, Slc5a11, Smim17, Smyd4, Sort1, Speer1k, Spef2, Spns2, Star, Stk32c, Tagln3, Tdpoz8, Thbs3,
Timd2, Tll2, Tmem108, Tmem154, Tmem221, Tmem253, Tnfrsf21, Tnfsf8, Tns4, Traj19, Trav3-3, Trav6-7-dv9, Trbv13-3, Trim47, Trim75, Ttc21a, Ttn, Zfp2, Zfp239, Zfp383, Zfp493, Zfp521, Zfp551, Zfp683, Zfp72

Study: GSE142691
